# GSE146478 1

Organism: Homo sapiens
Source: Enrichr library RNAseq Automatic GEO Signatures Human
Set type: genes differentially expressed between conditions of a GEO RNA-seq study

Up-regulated or higher (250):
TFPT, BAX, RAB5C, PGRMC2, CENPB, RTN4RL2, UQCRFS1P1, FXR2, ATP6V1G1, MARCHF5, RP11-123M21.2, KCTD4, RGCC, CHCHD1, SLC25A5P1, EMC6, DPM1, LCE2D, GNG5, COX11P1, S100A10, ID2, RPS3AP22, RNF125, AURKAP1,
NDUFA6, SPEF1, LMNA, PSMA3, SMDT1, PGS1, LCE1C, PFDN5, RND2, CH17-385C13.2, CEBPA, RP11-672L10.5, B3GAT3P1, PGP, RP11-753E22.2, PSMC5, JDP2, LCE2B, DOC2B, SPRR2G, PHB1P21, HSD17B8, CARD19, SBDSP1, PTMS,
CTD-2574D22.6, H2BC17, PKIG, HTRA2, LCE1B, TESK1, POLE4, RPL7P11, LGALS3, ARL8A, TIMM17A, SERPINE1, RNF220, HMOX2, ARG1, SCAMP3, SPRR4, NF2, SLC27A1, TIMM10B, RBP7, YIPF1, BSCL2, ELAVL3, BBLN,
RENBP, RP11-120B7.1, PSMB6, ELOVL3, NDUFS3, SLC61A1, MPDU1, C12orf57, BLVRA, SPRR2E, MED8, FKBP1A, H2AC18, NRROS, GSK3A, AP2S1, UBXN1, RP11-747H12.4, FAM53A, PSENEN, GNG2, ATP6V1H, CRELD1, MOCS2, LCE2C,
RPS19P1, ALG5, XXBAC-B444P24.10, STX8, ABHD16A, NR1H2, USF1, HSPA8, LCE1A, AC090804.1, SMIM12, AC016734.2, IFT22, AC005534.6, RMC1, TMEM134, PER1, RNF7P1, DCTN3, FKBP2, AC016739.2, SNW1, C1QA, TSLIG1, TSC22D3,
SYS1-DBNDD2, RP1-20N18.10, PSMD6, LPXN, FRG1, FTH1P8, KLF2P3, LCE1E, RPS26P2, SDF2, GSTT4, YPEL3, PPT2, POLR3GL, SEM1, SLC25A28, SPINK7, EMC7, OASL, LRRFIP2, REXO2, SUPT4H1, TRAPPC3, SEC11C, PDCD5,
FTLP16, GLRX3, AP000275.65, TDRD7, NPM1P40, DPPA4, CLTB, IGSF8, IFI27, NDUFV2, AL049829.1, AC068137.13, UBL5, PPP1R1A, GS1-114I9.3, ABHD1, CHMP4B, LCE2A, NDUFA12, TMEM252, RP1-37M3.8, DTNBP1, MEA1, SEC14L6, TPST2,
RNFT1P3, FKBP5, UBALD2, PLIN2, NAA80, CTC-260E6.2, TRNAU1AP, NUS1, POU3F1, MSRB1, RP11-434I12.5, EMC4, IFRD1, TMEM50A, NSFL1C, SNRPCP15, PAMR1, SNX17, ADH6, ATP1B3, AFTPH, FUCA1, RP9, RAPGEF3, SRA1,
GDE1, RP11-386I14.2, NINJ1, AC007969.5, C2CD2L, RP11-651P23.4, FKBP1C, NMD3P1, PPIAP19, GPX1, LOC102724594, PSMD1, MICOS10, MDH1, RALA, UBE2M, ATP6V0B, DUSP1, PLEKHA3, BAIAP2, GTF2H2B, SYNGR1, CRCT1, RPS3AP4, CGRRF1,
PUM3, MON1A, VPS29, PHF23, MPC1, FRG1GP, RNASEK, RP11-153M7.1, RP11-676M6.1, LYSET, FTH1P16, C1QC, VAMP8, KCNJ3, MT3, ATP5MK, FOS, QDPR, CTD-2583A14.11, RP11-344H11.5, ILKAP, PSEN2, CUEDC2, MTHFS, KLF15

Down-regulated or lower (250):
PCLO, RPAP2, SLC25A53, NBPF19, IGDCC4, SIDT1, WDR27, MICAL3, TMPRSS9, DCHS1, PCYOX1, RASEF, TUB, OBSCN, SIPA1L3, AC083899.3, EP400P1, SARM1, GOLGB1, COL9A3, NCKAP5, TMEM263, U2AF1, PLEKHA7, CCDC14,
AP000347.2, DNM1P51, TRIM2, GEN1, RGPD5, MYO5C, SRCAP, POGLUT3, SYNE2, SAMD11, NAPEPLD, ABI2, DDR1, ZBED8L, TMEM182, TRIM9, AMER1, ZNF611, IFT56, GALNT4, MPHOSPH9, CEP68, ZNF318, PTK7, WASH5P,
UVSSA, DRC3, FASTKD2, TASOR2, CTC1, EGFR, SHROOM3, USP22, BTN3A1, ANO1, DNAJC24, SLC4A7, NOTCH2, MAGED4, MAMSTR, MPZL1, PFN2, RAVER2, LAMA5, ATF7IP, RP11-124L9.2, ENAH, XXBAC-BPG246D15.9, NBPF20, ZNF862,
DLG5, PROSER3, CREB3L2, BCL9L, SMG1P2, SP1, RAP1GAP2, TNIK, CAPN6, KIF21B, CSPG4P12, AKAP11, KIAA1671, FLNB, ZNF92, GTF2H2C, HERC2P2, FAM171A1, SPTB, MAN2A2, NPNT, TLN2, SMG1P3, RNF213, TNRC18,
EFCAB14, COL26A1, LRRC37A4P, HFE, ZNF514, PRICKLE4, FAN1, MCTP2, DNAH1, PKD1P1, RP11-958N24.1, REEP1, RGPD8, XRRA1, MDN1, NOTCH1, NBPF1, ARSB, RIF1, TRRAP, PLAGL1, AHR, REL, ANKHD1, MATCAP1,
CFAP97, KCNC1, BAHCC1, NEURL1B, TSPAN2, SLC35E2B, RPL32P3, FAM157A, MTAP, MEGF8, GOLIM4, CBLN3, AMOT, NBPF11, TMEM184C, PKD1P5, TMEM267, SLC22A3, SMARCA1, TTC3, RP11-468E2.2, SPATA13, ADCY1, NRIP2, AC009336.19,
ARHGEF17, ACADM, NIPAL3, PDE4DIP, FAT1, MMRN2, GOLGA6L9, TRIM52, SLC5A3, SSPOP, VANGL2, PCNT, STARD4, YAP1, ZDBF2, AUTS2, GPR132, SHANK2, ARHGAP32, MAMDC4, USP13, FAM199X, ZXDA, ZNF391, MUC5B,
MDM4, PRRG1, HS6ST2, IGSF3, BCL11A, TBC1D10C, SCD5, KBTBD6, ZNF322, NBPF26, SLAIN1, ASCC1, ZNF776, PLXNB1, SLC4A11, KLHL23, MTSS2, SCARB2, RP11-308D16.2, AGRN, EPDR1, FAM221A, NUDT12, CAP2, ARL17A,
ITPRIPL2, PPM1L, AC006538.4, ZNF204P, SHLD2, MT-ND4L, LY75, SRFBP1, NOTCH3, ZKSCAN1, NES, MADCAM1, PKD1P6, STAG3L5P, SLC2A13, MTCL1, PRRC2B, ADAMTS17, ZNF248, MAGIX, AFAP1, TSPAN18, MT-ND5, TMEM178B, TBX3,
PHKB, TC2N, ZKSCAN5, SORL1, RALGPS2, GRIP1, KCNC4, ARFGEF3, NR2C2, FAM156A, SIX2, SLC2A10, C3orf18, MAPT, GABPB2, ZNF736, PCDHGB2, ASTN2, ZNF81, TCAF1P1, H2AC19, CCDC57, CD302, MIDEAS, PTPRF

Study: GSE146478
